LJP006 HME1 3H-HG-5-88-01-0.12
Homo sapiens, Enrichr library LINCS L1000 Chem Pert

Set type: genes differentially expressed after treatment with a drug or compound
Resource: https://clue.io/

Up-regulated or higher (50):
- AKR1C3 (aldo-keto reductase family 1 member C3)
- ATF3 (activating transcription factor 3)
- BCL6 (BCL6 transcription repressor)
- BTG1 (BTG anti-proliferation factor 1)
- CCNG2 (cyclin G2)
- CD55 (CD55 molecule (Cromer blood group))
- CEBPD (CCAAT enhancer binding protein delta)
- CMAHP (cytidine monophospho-N-acetylneuraminic acid hydroxylase, pseudogene)
- COL1A2 (collagen type I alpha 2 chain)
- CRYAB (crystallin alpha B)
- DEPP1 (DEPP autophagy regulator 1)
- DHRS2 (dehydrogenase/reductase 2)
- DKK1 (dickkopf Wnt signaling pathway inhibitor 1)
- DNTT (DNA nucleotidylexotransferase)
- DUSP1 (dual specificity phosphatase 1)
- DUSP5 (dual specificity phosphatase 5)
- EGR1 (early growth response 1)
- FABP7 (fatty acid binding protein 7)
- GBP2 (guanylate binding protein 2)
- GLS (glutaminase)
- GLUL (glutamate-ammonia ligase)
- GPX3 (glutathione peroxidase 3)
- H1-0 (H1.0 linker histone)
- IGFBP6 (insulin like growth factor binding protein 6)
- KLF2 (KLF transcription factor 2)
- KLF6 (KLF transcription factor 6)
- KRT19 (keratin 19)
- KRT7 (keratin 7)
- LOC100505650
- MAFF (MAF bZIP transcription factor F)
- MAN1A1 (mannosidase alpha class 1A member 1)
- NUPR1 (nuclear protein 1, transcriptional regulator)
- PAN2 (poly(A) specific ribonuclease subunit PAN2)
- PLAAT3 (phospholipase A and acyltransferase 3)
- PLCB1 (phospholipase C beta 1)
- PRKCH (protein kinase C eta)
- PTN (pleiotrophin)
- RARRES1 (retinoic acid receptor responder 1)
- RNF13 (ring finger protein 13)
- SATB1 (SATB homeobox 1)
- SELL (selectin L)
- SLC1A4 (solute carrier family 1 member 4)
- SYNE3 (spectrin repeat containing nuclear envelope family member 3)
- TM4SF1 (transmembrane 4 L six family member 1)
- TSC22D3 (TSC22 domain family member 3)
- TSPAN7 (tetraspanin 7)
- TXNIP (thioredoxin interacting protein)
- VCAN (versican)
- VTCN1 (V-set domain containing T cell activation inhibitor 1)
- ZBTB20 (zinc finger and BTB domain containing 20)

Down-regulated or lower (27):
VCL, DUSP7, ANOS1, TDO2, PCDH7, CRABP1, COL4A6, CDC25A, FLRT2, CEACAM5, WLS, CEACAM6, KCTD12, HSPA1A, MTERF3, RRS1, P2RX5, CDK5R1, FCGR2A, S100P, CCNE2, MAT2A, CCND2, CDC42EP3, JMJD6,
HPGD, CASP10
